Set: CRCGN013_HEPG2_24H:P08
Species: Homo sapiens
Database: Harmonizome dataset Carcinogenome Chemical Perturbation Carcinogenicity Signatures
Description: nickel (ii) sulfate hexahydrate 9.9 um perturbation at 24 h in HEPG2 (Carcinogenome)
Set type: small molecule perturbation
Association: gene-small molecule perturbation associations by differential expression of gene following small molecule perturbation
Measurement: gene expression by L1000 assay

Increased expression (22):
- P4HTM (prolyl 4-hydroxylase, transmembrane)
- NUDT9 (nudix hydrolase 9)
- EZH2 (enhancer of zeste 2 polycomb repressive complex 2 subunit)
- AMDHD2 (amidohydrolase domain containing 2)
- HERC6 (HECT and RLD domain containing E3 ubiquitin protein ligase family member 6)
- NOTCH1 (notch receptor 1)
- ABCC5 (ATP binding cassette subfamily C member 5)
- GSTZ1 (glutathione S-transferase zeta 1)
- CARMIL1 (capping protein regulator and myosin 1 linker 1)
- EPHA3 (EPH receptor A3)
- CTSL (cathepsin L)
- NOSIP (nitric oxide synthase interacting protein)
- GPATCH8 (G-patch domain containing 8)
- SFTPB (surfactant protein B)
- CCDC85B (coiled-coil domain containing 85B)
- HLA-DMA (major histocompatibility complex, class II, DM alpha)
- FLVCR2 (FLVCR choline and putative heme transporter 2)
- RRS1 (regulator of ribosome synthesis 1)
- ADH5 (alcohol dehydrogenase 5 (class III), chi polypeptide)
- CHN1 (chimerin 1)
- LCN2 (lipocalin 2)
- TIAM1 (TIAM Rac1 associated GEF 1)

Decreased expression (27):
LDHD, ST6GALNAC2, ZNF586, IARS2, SLC7A5, VAT1, CD320, DNAJA3, PUF60, HSD17B11, MAP4K4, MAP7, GNAS, OXA1L, TLE1, CCNB2, PEG10, MAPK13, HERPUD1, ITFG1, ZNF134, LAP3, CAB39, AZGP1, PPT2,
TARBP1, FOLR3
